CPC009 A549 6H-BRD-K59705555-10.0
Homo sapiens, Enrichr library LINCS L1000 Chem Pert

Set type: genes differentially expressed after treatment with a drug or compound
Resource: https://clue.io/

Up-regulated or higher (68):
- ATXN10 (ataxin 10)
- CDC14A (cell division cycle 14A)
- KLK13 (kallikrein related peptidase 13)
- ASPN (asporin)
- TOR1AIP1 (torsin 1A interacting protein 1)
- SNCA (synuclein alpha)
- HDGFL3 (HDGF like 3)
- SHTN1 (shootin 1)
- GABRB3 (gamma-aminobutyric acid type A receptor subunit beta3)
- SOX11 (SRY-box transcription factor 11)
- SLC5A6 (solute carrier family 5 member 6)
- C11orf71 (chromosome 11 open reading frame 71)
- CAPN10 (calpain 10)
- XK (X-linked Kx blood group antigen, Kell and VPS13A binding protein)
- ZNF783 (zinc finger protein 783)
- KAT6B (lysine acetyltransferase 6B)
- NPEPL1 (aminopeptidase like 1)
- C5 (complement C5)
- ATP2B1 (ATPase plasma membrane Ca2+ transporting 1)
- ATOSB (atos homolog B)
- CDH3 (cadherin 3)
- CA14 (carbonic anhydrase 14)
- CDC14B (cell division cycle 14B)
- PRCP (prolylcarboxypeptidase)
- IL22RA1 (interleukin 22 receptor subunit alpha 1)
- ALG8 (ALG8 alpha-1,3-glucosyltransferase)
- NOP14-AS1 (NOP14 antisense RNA 1)
- ASRGL1 (asparaginase and isoaspartyl peptidase 1)
- CYP2W1 (cytochrome P450 family 2 subfamily W member 1)
- TRIM13 (tripartite motif containing 13)
- REEP4 (receptor accessory protein 4)
- ITGA7 (integrin subunit alpha 7)
- C2CD5 (C2 calcium dependent domain containing 5)
- APEH (acylaminoacyl-peptide hydrolase)
- HAVCR1 (hepatitis A virus cellular receptor 1)
- CBLL1 (Cbl proto-oncogene like 1)
- ENPP1 (ectonucleotide pyrophosphatase/phosphodiesterase 1)
- PPFIBP2 (PPFIB scaffold protein 2)
- MIR9-1HG (MIR9-1 host gene)
- DTNA (dystrobrevin alpha)
- HGD (homogentisate 1,2-dioxygenase)
- CCL25 (C-C motif chemokine ligand 25)
- TBC1D1 (TBC1 domain family member 1)
- EPHA3 (EPH receptor A3)
- ITIH3 (inter-alpha-trypsin inhibitor heavy chain 3)
- JUN (Jun proto-oncogene, AP-1 transcription factor subunit)
- FBXO9 (F-box protein 9)
- FAM13B (family with sequence similarity 13 member B)
- GREM2 (gremlin 2, DAN family BMP antagonist)
- CCDC59 (coiled-coil domain containing 59)
- CFH (complement factor H)
- RREB1 (ras responsive element binding protein 1)
- HUNK (hormonally up-regulated Neu-associated kinase)
- CREBBP (CREB binding lysine acetyltransferase)
- ADH5 (alcohol dehydrogenase 5 (class III), chi polypeptide)
- ADCYAP1 (adenylate cyclase activating polypeptide 1)
- KNG1 (kininogen 1)
- IGFBP1 (insulin like growth factor binding protein 1)
- ATP6V0E1 (ATPase H+ transporting V0 subunit e1)
- RPA1 (replication protein A1)
- UTP25 (UTP25 small subunit processome component)
- NPY (neuropeptide Y)
- PSG1 (pregnancy specific beta-1-glycoprotein 1)
- ZNHIT6 (zinc finger HIT-type containing 6)
- AMACR (alpha-methylacyl-CoA racemase)
- CNPY3 (canopy FGF signaling regulator 3)
- NPM1 (nucleophosmin 1)
- AURKA (aurora kinase A)

Down-regulated or lower (41):
EHD1, MYLK, B3GALT1, GPR88, AMDHD2, GNAT1, SGCB, ZNF232, GRIN1, ALDOA, BMP7, CCND3, DAPK3, ATXN7L1, EED, DNASE1L1, ALDH9A1, ASGR2, CLEC1B, ELK4, CHD5, QTRT2, HADHA, ACSL5, FBXW10B,
ATP6V0E1, ESRRA, DRAM1, ATP2A3, EML3, MELK, PTPRCAP, TAFAZZIN, DYNLL1, BFSP2, FAM120A, XBP1, BABAM2, AMZ2, PCM1, OXCT1
